Prestwick-642-4419
Homo sapiens, Harmonizome dataset CMAP Signatures of Differentially Expressed Genes for Small Molecules

Set type: small molecule perturbation
Association: gene-small molecule associations by differential expression of gene following small molecule perturbation
Measurement: gene expression by microarray

Increased expression (99):
ADAMTS7, ADORA1, AMN, ARHGEF28, ARTN, ASIC1, ATP10B, BEGAIN, BEST2, BGN, BTN3A1, C3orf18, C8orf44, CACNA2D1, CADM4, CASP2, CBX2, CD86, CDC14B, CDKN2A, CDO1, CEACAM21, CELF2, CLCN4, CLEC3B,
COL8A2, DBT, DICER1, DIO2, DNAI4, DOCK3, EFNB3, ESR2, ETV7, EZH1, FGFR2, GABRA2, GK, GLS, GPER1, GPSM3, GRIA3, GRIP2, H2AC15, HBP1, HEY2, HRH1, ICAM1, IFNA17, ITGB3,
ITM2C, KCNAB2, KCNJ5, KIFC3, KLF13, KRT16, KRT85, LINC03124, LYVE1, MBNL2, MC2R, MLXIPL, MN1, MX1, MYH14, NDOR1, NEIL1, NF1, NPPA, NPR2, NRL, OLFM1, OSBPL7, PCDH11X, PCDHB11,
PDE4C, PDE4DIP, PDIA2, PGK2, PON1, PTPN11, RUNX1, SERPINE1, SFTPB, SLC11A1, SPACA9, SPIB, STAB2, SULT4A1, SWAP70, TBX10, TBX3, THEMIS2, TSPAN9, TUBA3C, ZER1, ZNF362, ZNF493, ZNF821

Decreased expression (99):
A2M, ABCA7, ABCB8, AFDN-DT, AOC2, ATP2A1, ATP6V1G2, BICRA, BTF3P11, BTF3P12, CDC42EP1, CDK3, CEACAM4, CLSTN2, CRIP1, CRYGC, CYP26A1, DGKQ, DSC3, DYNC2H1, DYRK3, EDAR, EEF2KMT, ERCC2, ETAA1,
ETNK2, FAM120C, FANCE, GABRB2, GIT1, GK2, GMPR, GNAT2, GPR27, H3C8, HOXC8, HSD17B14, HTR1E, HYAL3, IFI6, IFIT1, IFITM1, IQCC, IQSEC2, ITGA10, ITIH2, KANSL1L, KCNN1, LAMP3, LMNB1,
LRP5L, LZTR1, MAP3K20, MGC12488, MRPL41, MUC3A, MX2, NEUROD1, NPY4R, NXPH4, OAS1, OAS3, OR1D2, PADI3, PDE6B, PDZD2, PIK3R5, PLEKHA2, PODNL1, PRICKLE3, RAB40C, RASSF2, RBFOX1, REM1, RGL1,
RIGI, RORC, SCN10A, SEC14L5, SH2B3, SLC2A11, SLC3A1, SNTA1, STEAP1, STRA6, TCEAL2, TCTN1, TPCN1, TPSG1, TPST2, TRIM21, TRIM36, TRPV6, TTLL1, USP27X, WFDC2, YY2, ZFHX2, ZNF506
